Organism: Mus musculus
Source: Enrichr library Gene Perturbations from GEO
Set type: genes differentially expressed after knockdown, knockout, mutation or overexpression of the named gene
Resource: http://www.ncbi.nlm.nih.gov/geo/

Up-regulated or higher (443):
1110018F16Rik, 1600025M17Rik, 1700110I01Rik, 2200002D01Rik, 2310030G06Rik, 2410024N13Rik, 2700079J08Rik, 3110035C09Rik, 5830408B19Rik, Acta1, Adm, Adtrp, Afap1l1, Afap1l2, Ahnak2, AI661453, AIM1, Akr1c21, Amfr, Amz1, Ankrd1, Antxr2, Anxa1, Anxa3, Anxa4,
Anxa5, App, Arhgap8, Arhgef37, Arhgef5, Arid3a, Arl4c, Asb12, Asb13, AU046084, B2m, B4galt4, Baiap2l1, Barx1, Batf3, BC080696, BC147527, Bcor, Bgn, Bhlhe40, Bmp1, Bmp8b, Bst1, Btbd18, C030034E14Rik,
Ca2, Ca4, Capn2, Card10, Casp8, Cast, Cavin3, Ccdc184, Ccdc68, Ccn1, Ccn4, Cd28, Cda, Cdc50b, Cdcp1, Cdkn1c, Cebpb, Chdh, Chst1, Chst11, Chst12, Chst5, Cited1, Cldn23, Cldn3,
Cldn4, Cldn7, Clec10a, Cln6, Cmtm3, Cmtm8, Cnn1, Cnn2, Col4a1, Col4a2, Colec12, Copz2, Cox7b2, Cpeb1, Cpeb2, Cpm, Creb3, Crim1, Crip1, Crlf2, Cryab, Csf1, Csf1r, Csrp1, Csta2,
Cstb, Ctdspl, Cthrc1, Ctla2a, Ctla2b, Cxcl10, Cxcl16, Cyba, Cyp2r1, D7Ertd128e, Dazl, Dbn1, Dleu2, Dlk2, Dmkn, Dmrta2, Dsc2, Dsp, Dubr, Dusp22, Dusp5, Dysf, Ecscr, Eeig2, Efhd2,
Efnb1, Elovl1, Emp3, Enkur, Eps8l2, Errfi1, Espn, Ets1, Eva1b, Exoc3l4, F2r, F3, F630007L15Rik, Fam107b, Fam89a, Farp2, Fetub, Fgfbp1, Fhip1a, Fhl2, Filip1l, Flnc, Flt1, Fndc3b, Fndc3c1,
Fos, Fosl2, Foxl2os, Frmd6, Fstl3, Fthl17a, Furin, Fxyd3, Fxyd5, Gadd45g, Gata2, Gata3, Gbe1, Gbp2, Gbp2b, Gcnt1, Glipr2, Gm14632, Gm6176, Gng12, Gpat3, Gpr50, Gprc5a, Gramd4, Grina,
Gsn, Gtsf1, H19, H2-Q2, H2-Q7, H2-T11-ps, H2-T23, Hacd1, Hacd4, Hand1, Hilpda, Hint3, Hoxd1, Hpse, Hsf5, Hspb2, Htr1d, Ier3, Iffo2, Ifngr1, Ifnz, Igf2, Igfbp4, Igfbp6, Il23a,
Il24, Ilk, Irf2, Irf6, Irs1, Irs2, Irx3, Isg15, Isg20, Itpripl2, Jade3, Jak2, Jazf1, Jdp2, Jun, Kcnk6, Kctd10, Klf6, Klk1b24, Krt18, Krt19, Krt20, Krt7, Krt8, Lad1,
Ldoc1, Lgals1, Lgals3, Lgals6, Lhfpl2, Lhx2, LOC100041885, LOC100503611, Loxl2, Loxl4, Lrp10, Lrrc8c, Lsp1, Ltbr, Ly6a, Lzts2, Magea9, Mal, Man1a, Man1c1, Map3k8, Map7d1, Mapkapk2, Marveld2, Mbnl3,
Mep1b, Mfhas1, Mgll, Micall1, Mir22hg, Mlkl, Mmp12, Mmp14, Mmp1b, Mmp9, Morc4, Mov10l1, Moxd1, Mpzl3, Ms4a4d, Msn, Mxra8, Myo1c, Ndrg1, Nefm, Nexn, Nppb, Npr2, Nrbp2, Nrk,
Nrn1, Nuak1, Nudt18, Nxf7, Ocln, Osbpl5, P3h4, P4ha2, Pard6b, Parp4, Parva, Pcdh1, Pde5a, Pdgfb, Pdlim2, Pea15a, Perp, Phldb2, Pik3ip1, Pkdcc, Plac1, Plac9, Plaur, Plcxd2, Plekhg2,
Plekho1, Podxl, Ppbp, Pramel38, Prnd, Prnp, Procr, Prom1, Proser2, Prph, Prr5l, Prss23, Prss8, Prtg, Ptges, Ptpn20, Ptpn9, Ptrh1, Pwwp4a, Pxdc1, Pxdn, Pmp22, Pygl, Rab11fip5, Rab32,
Rasd1, Rasl10a, Rbm46, Rbms1, Rbmy, Reep5, Rell1, Retreg1, Rhob, Rhoc, Rhoq, Rhou, Rhox13, Rhox6, Rhox9, Rin3, Rnf103, Zfp36, Rnf217, Rras, S100a11, Sack1f, Samd4, Sat1, Sbsn,
Scara3, Sct, Selenon, Sema4c, Septin4, Serpinb6b, Serpinb9, Serpinb9b, Serpinb9c, Serpinb9g, Serpinb9h, Serpine1, Serpinh1, Setd7, Sfi1, Sgms2, Sh3glb1, Sh3rf2, Shtn1, Slamf9, Slc22a23, Slc25a24, Slc25a31, Slc30a2, Slc34a2,
Slc35f5, Slc36a4, Slc44a3, Slco2a1, Snx33, Sorcs2, Sos2, Sowahb, Spart, Specc1, Sprr2a1, Spz1, St3gal5, Stard10, Stbd1, Stx7, Sycp2, Sycp3, Tacstd2, Taf7l, Tagln, Tchh, Tdpoz1, Tesk1, Tex101,
Tex12, Tgfb1i1, Tgm2, Thbs1, Tinagl1, Tlcd3a, Tm9sf5, Tmbim1, Tmc4, Tmem130, Tmem37, Tmprss2, Tnfrsf12a, Tnfrsf1a, Tnfrsf9, Tns4, Lcp1, Tpm1, Tpm2, Tpm4, Trgv3, Trpv2, Tspan2, Tspan9, Tulp1,
Uba1y, Ube2h, Ube2j1, Ulk2, Unc5b, Upk3bl, Vamp8, Vgf, Vgll3, Vnn1, Vsir, Wnt4, Wnt7b, Wt1, Yaf2, Zfp37, Zfp469, Zmat1

Down-regulated or lower (157):
Tek, Pipox, Apex1, Prdm14, Nefh, Platr10, Nr0b1, Pou5f1, Kit, Chek2, Hsd17b14, Hal, Obox6, Gbx2, Tet2, Slc5a1, Fam81a, Fgf4, Rangrf, Tdh, Saa3, LOC100504708, Exoc3l, Phc1, Lama1,
Mcf2, Accsl, Crisp1, Gdf3, Polr1b, Hirip3, Apoa2, Cripto, Zfp428, Gpx2, Mylpf, Fez1, Gsta4, Tnfsf13, Exosc5, Zic3, Ifitm1, Fbp1, Myo1f, Trim43a, Aqp3, Mybl2, Lrriq4, BC023969, Enah,
Gfpt2, Pla2g10, Trim2, Esrrb, Ankrd35, Zfp57, 1700042O10Rik, Lrrc34, Pramel7, Tubb2a-ps2, Tcl1, Rpp25, Lrrc2, 2610318N02Rik, Spry4, Ano9, Nanog, Calml4, Sgk1, Stat4, Eras, Dpysl3, Cenpm, 4930566F21Rik, Sfrp1,
Hpdl, Neurod1, Akap19, Catsperz, Mymx, Egfl6, Elovl6, Trh, Tet1, Inhbb, Stmn2, Enox1, Rasgrp2, BC028528, 2210409E12Rik, Olig2, Jam2, Pou4f2, Morc1, Spta1, Ly6g6e, Mycn, Cobl, Xkr5, Zfp423,
Nfatc2ip, Zbtb8a, Cbr3, Pdcl2, Etv4, Pdgfc, Calhm6, Nlrp4f, Klf4, Calcoco2, Ntn1, Ccno, Alpl, Qtrt1, 2410137M14Rik, Ptch2, Vegfc, Tcf15, Olig1, Slc29a1, Egr1, B4galnt4, Porcn, Ak7, Spink1,
Chga, Capsl, Klf2, Zfp819, Gli1, Foxd3, Apela, Khdc3, Bdh2, 2410087M07Rik, Fgf15, Mt4, Serpinb6c, Ccdc160, Fgf17, Slc43a1, C030013E06Rik, Mlana, Prmt8, 2310043M15Rik, Mir1949, Zbtb45, Gli2, Sox2, Platr4,
Bckdhb, Gcsh, Hck, Slc6a15, Nodal, Slc7a3, Snhg3

Set: Setdb1 KO mouse GSE28593 sample 2205
Study: GSE28593
